Organism: Homo sapiens
Source: Enrichr library LINCS L1000 Chem Pert
Set type: genes differentially expressed after treatment with a drug or compound
Resource: https://clue.io/

Up-regulated or higher (84):
- ABL1 (ABL proto-oncogene 1, non-receptor tyrosine kinase)
- ACTG1 (actin gamma 1)
- ADK (adenosine kinase)
- AGXT (alanine--glyoxylate aminotransferase)
- ALOX5AP (arachidonate 5-lipoxygenase activating protein)
- ANKRD12 (ankyrin repeat domain 12)
- APMAP (adipocyte plasma membrane associated protein)
- ARL2BP (ARF like GTPase 2 binding protein)
- ATF1 (activating transcription factor 1)
- ATOSB (atos homolog B)
- ATP2B1 (ATPase plasma membrane Ca2+ transporting 1)
- AVEN (apoptosis and caspase activation inhibitor)
- B9D2 (B9 domain containing 2)
- BNIP3 (BCL2 interacting protein 3)
- CCDC30 (coiled-coil domain containing 30)
- CCDC85B (coiled-coil domain containing 85B)
- CCNE2 (cyclin E2)
- CD24 (CD24 molecule)
- CD7 (CD7 molecule)
- CD81 (CD81 molecule)
- CDC14A (cell division cycle 14A)
- CLCN7 (Cl-/H+ antiporter 7)
- CLN3 (CLN3 lysosomal/endosomal transmembrane protein, battenin)
- CPNE6 (copine 6)
- CTTN (cortactin)
- CXCL2 (C-X-C motif chemokine ligand 2)
- CYSLTR2 (cysteinyl leukotriene receptor 2)
- DCAF11 (DDB1 and CUL4 associated factor 11)
- DLEC1 (DLEC1 cilia and flagella associated protein)
- DRD1 (dopamine receptor D1)
- DTX2 (deltex E3 ubiquitin ligase 2)
- EP300 (EP300 lysine acetyltransferase)
- FOXM1 (forkhead box M1)
- GULP1 (GULP PTB domain containing engulfment adaptor 1)
- HLA-DRA (major histocompatibility complex, class II, DR alpha)
- HMOX1 (heme oxygenase 1)
- HUNK (hormonally up-regulated Neu-associated kinase)
- HUS1 (HUS1 checkpoint clamp component)
- ID3 (inhibitor of DNA binding 3)
- ID4 (inhibitor of DNA binding 4)
- IDH2 (isocitrate dehydrogenase (NADP(+)) 2)
- IDS (iduronate 2-sulfatase)
- IFT81 (intraflagellar transport 81)
- IGHM (immunoglobulin heavy constant mu)
- IL16 (interleukin 16)
- IL22RA1 (interleukin 22 receptor subunit alpha 1)
- ITGB5 (integrin subunit beta 5)
- KCNMA1 (potassium calcium-activated channel subfamily M alpha 1)
- KDM4A (lysine demethylase 4A)
- KIAA0509
- KIR3DX1 (killer cell immunoglobulin like receptor, three Ig domains X1 (pseudogene))
- KLK3 (kallikrein related peptidase 3)
- L1CAM (L1 cell adhesion molecule)
- LAMA2 (laminin subunit alpha 2)
- LPCAT4 (lysophosphatidylcholine acyltransferase 4)
- LRP3 (LDL receptor related protein 3)
- LSM14A (LSM14A mRNA processing body assembly factor)
- MARS1 (methionyl-tRNA synthetase 1)
- MYCBP2 (MYC binding protein 2)
- NAV2 (neuron navigator 2)
- NEDD4L (NEDD4 like E3 ubiquitin protein ligase)
- NEU2 (neuraminidase 2)
- NFATC4 (nuclear factor of activated T cells 4)
- NOTCH1 (notch receptor 1)
- NPEPL1 (aminopeptidase like 1)
- NPRL3 (NPR3 like, GATOR1 complex subunit)
- NR4A3 (nuclear receptor subfamily 4 group A member 3)
- NRCAM (neuronal cell adhesion molecule)
- NRP1 (neuropilin 1)
- NRSN2 (neurensin 2)
- NSDHL (NAD(P) dependent 3-beta-hydroxysteroid dehydrogenase NSDHL)
- NTRK2 (neurotrophic receptor tyrosine kinase 2)
- PDIA5 (protein disulfide isomerase family A member 5)
- PIGF (phosphatidylinositol glycan anchor biosynthesis class F)
- PPIA (peptidylprolyl isomerase A)
- PTPN21 (protein tyrosine phosphatase non-receptor type 21)
- QKI (QKI, KH domain containing RNA binding)
- REEP4 (receptor accessory protein 4)
- RPA1 (replication protein A1)
- RPL39L (ribosomal protein L39 like)
- RREB1 (ras responsive element binding protein 1)
- SEC63 (SEC63 protein translocation regulator)
- SHTN1 (shootin 1)
- ZRSR2 (zinc finger CCCH-type, RNA binding motif and serine/arginine rich 2)

Down-regulated or lower (41):
ABCC3 ALDH6A1 AMZ2 ANGPT2 ANK2 ANKRD2 AP3S2 APBB2 APOC4 ARL3 ARMH3 ARTN ASGR2 ATF4 BLNK BLOC1S1 C2 CCDC81 CD58 CDK13 CDV3 CLEC16A CRYGA EPB41L2 ERAP1
ERG FMO2 GABRR2 GBP2 GCAT GRTP1 GTF2E2 HDGFL3 HESX1 NXT1 PGRMC1 RAB11B RFX5 ZNF287 ZNF813 ZNF816

Set: CPC011 A549 6H-lomerizine dihcl-10.0
